Organism: Homo sapiens
Source: Enrichr library L1000 Kinase and GPCR Perturbations
Set type: genes differentially expressed after knockdown, knockout, mutation or overexpression of the named gene
Resource: https://clue.io/

Up-regulated or higher (300):
VSX1, RRS1, PRDX2, TRDMT1, RRP12, ELP4, S1PR5, RXFP3, NAB1, EMX1, OR3A3, PRAMEF10, MMACHC, UBQLN4, SYN3, PXDN, PUM2, SPRING1, KRT36, DCTN6, VAV2, ZC3H7B, H2AP, MTNR1A, TAGLN,
ZFPL1, KANSL3, TBC1D8B, ISG20L2, ADGRG3, SLC22A8, HDHD5, UGGT2, MCPH1, CYP2A7P1, PLA2G2E, PIK3R2, GRK2, HTR7, STMN3, TAB1, LAMTOR2, PHLDA3, SPATA6L, HYOU1, CAMKK2, DNAJC4, DUSP2, BPY2, VAC14,
DDO, MAST2, EBAG9, PWP2, DCHS1, SLC49A3, PPP6R2, NDST2, SLC26A1, LOC100131532, ERAP2, ABT1, ABCD1, AVPR1B, DNAI1, TOX4, LOC729164, ULBP1, ZFTRAF1, RNF32, POLR1B, FAM149B1, C8A, S1PR2, SNRNP35,
LRP3, PIEZO1, LRIT1, COQ8A, MCF2, RFTN1, XCR1, TMEM106C, TCP11, AGRP, TP53I11, ZNF611, MTNAP1, MAU2, LRRC1, TMEM94, MAP1A, GPR75, EDAR, RABEP2, PTPRB, REN, TRIM2, DUS4L, TECPR2,
ADAM18, MIP, PHC3, KLK14, CHRM2, STAP2, LINC00588, C22orf31, RFX1, KDM5A, ZNF175, GREB1L, VNN3P, OVOL1, SLC39A9, MSRA, BRAF, ST6GALNAC4, RB1, GBX1, RGS12, PKNOX1, KCTD15, FNTB, PDCD1,
RCVRN, KCNB2, CD55, B3GNT3, FRMD8, INSIG1, FOXRED2, GADD45GIP1, KCNH4, RPP40, MYCBP2, GRK4, PLA2G5, DAB1, MED9, DKKL1, CACNA1B, EML3, BCL2L1, ZNF200, RNF40, FDPS, HLCS, PRPF18, CLEC3B,
PDE6A, SLC7A4, BMP10, B3GALT4, BMP8B, SEPTIN11, PPP1R37, FOXE3, IL3, PIN4, SLC38A10, LMTK2, FBXO38, SLC5A7, ULK4, INTS3, RREB1, PEX16, PAQR4, ZMYND8, ANGPT4, PSMA5, MAFK, TREM1, C22orf46P,
CRYBB3, SH2D3C, MRPL34, PPIAL4A, KRT19P2, FAM215A, MRM3, ZSCAN2, CATSPERG, TNFSF11, SMNDC1, APBB2, ZNF343, AMBN, ALPK3, ZNF324B, PRAMEF11, SEC14L5, HIVEP3, BUB1B, PIWIL2, CPLANE2, PTPN6, GHRHR, ACSBG1,
PJA1, HOXC8, BRD3OS, HESX1, RANBP1, ABHD8, TMLHE, SCAMP4, MYO1F, GCKR, TEX28, KIAA0894, FLJ20712, MFAP3L, MTHFSD, RNF19B, TNFSF10, GPR135, PGS1, MEGF6, ZNF362, COMT, LRRC3, PDE4C, OSBPL7,
OPRL1, NCOR2, PRKAB2, MAPK4, KLF17P1, JAK1, TBC1D31, RABGGTB, FKBP4, NBR2, FGGY, SSX5, EXOSC5, WDR25, CACNA1D, SPINT3, TUB, COL11A2, HNRNPU, KXD1, MAPKAPK2, ADM2, MRM1, RNFT1, PTGER1,
PLAAT2, ZNF701, HES2, HNF4G, HADHB, PRR15L, CYBC1, RBMXL2, NR6A1, ZNF79, TNFSF18, PAWR, PRKAG2, SUGP1, LPL, CCDC33, SLC12A4, BCAP29, HCG9, DOCK9, ZNRF4, ANGEL1, EFR3B, KLHL35, C1QTNF1,
GPR173, EIF3L, PAFAH2, PSG11, SPAG11A, PRICKLE3, MMP17, PDE4DIP, FBXW12, ACTA2, BAK1, KCNA1, TLE2, BMAL1, FAM50B, HMGN5, PTPN21, CHM, TBX10, SPATA7, SLC35A1, P2RY6, CDON, MLN, ZBTB6

Down-regulated or lower (300):
TMA16, MAP2K1, DMAC2, SLC35A3, LDHC, GEMIN4, TRIM62, PPM1G, ZNF771, NXN, SCGB1D1, FKRP, CDC14B, PLOD1, SARS1, COX16, DPY19L1, GTPBP10, SLC9A7, SGCG, DYNC1LI2, RIF1, PCBD1, ORC5, GRM7,
LILRA1, CHMP1A, AHCTF1, PRIM2, ADRB1, WASF2, SPTBN4, CCN1, RASAL1, SUPT5H, HOXB3, FASLG, NAT8, PSG9, LRCH1, KIR2DL1, CDC14A, OR2F1, GSTT4, ZNF639, FAIM2, PARN, RTN4, PITRM1, CAP1,
TPI1, AVL9, STRN4, RPL14, NOX5, UBE2D2, CUL3, RRH, PTCH2, KRT37, PCNA, RIPOR2, KLHL20, MAP3K9, CACNG5, CUTC, SLITRK2, TMEM43, LETM1, NABP1, RAB22A, TXNRD1, TBX6, TEAD3, MYO5A,
PTPRJ, ADAMTS8, ABTB2, TXK, ERMP1, C13ORF41, POMT1, GMEB1, LARGE1, MAGED2, RBPJ, MAGEC3, CRYGB, RPS6KA3, NCAM1, KHK, LINC03124, PUF60, ZNF528, SLC38A12, CNTNAP1, UBE4A, FLNC, SAA3P, YIPF1,
DNAJA3, EXOSC7, AVEN, ST7L, ZNF613, NFS1, SLC9A5, DZIP3, ALG8, CDKN2AIP, TBL1Y, SEC61A2, F2RL3, NOL10, RXYLT1, NR3C1, BTBD7, MRPS30, OR7C1, CHRNA10, POLR1E, NPAT, MEFV, AKIRIN2-AS1, COX4I1,
LRRC37BP1, SNTB2, TUBB6, KLHL18, NRF1, DDX28, QRICH1, UNKL, AP3B2, HERC3, STAMBPL1, DPH5, SRBD1, RPS28, SLC22A17, ADAMTS6, DCAF13, SMARCC1, PARD3, SECISBP2L, MRPL13, FKBP10, GTF2A2, TMEM212, POU6F1,
ZNF3, RND1, FSCN2, RSU1, SPTLC3, SAE1, GABRG3, ANGEL2, RRP8, CUBN, SLC25A42, MRPL44, CDK5R2, KPNA6, HABP4, FMO1, ESYT1, PWP1, CPNE6, FAM66D, EPHA5, LRP8, GALR1, GABRR2, SCLY,
OR7E24, TERF2IP, CCDC186, MIA2, LPCAT3, TLCD3A, ISLR, RPL37, ELK4, DHFR, ATP2B3, CXCL13, VPS33A, RPL12, BMP1, DRICH1, PAX3, ZNF835, KCNQ3, ATF7, HJURP, PPARD, KBTBD4, NPPB, GAN,
AGTR2, ASIC4, TUBBP5, TOPORS, RPL17, PEF1, RNASEH2B, DBF4, EPB41L5, VPS4A, SH2D1A, KIAA0513, AAK1, PLEKHA5, LFNG, HTR6, VAMP3, PFDN1, MAGEL2, PIK3C3, SH3TC2, TXN2, FHIT, TAF1D, PRPF31,
ARRB2, RPS14, SUZ12, ZDHHC14, SAXO6, GPC3, AP1G1, CFAP70, AMPH, FGF22, MUL1, CASKIN2, PDS5A, GUCA1B, GNAS, KIF3A, RBPMS, OLFML2B, RPE65, STMN1, ZNF24, KLHL23, SNX17, CSTF1, ZWINT,
POU4F2, ECE2, ROR1, PYHIN1, EXOC6B, LOC100128640, FMO2, STARD3, PTGER3, CNTN6, DNM3, KCNC2, PARP6, FASTKD2, PHACTR1, TRMT5, ANAPC1, ATP6V0A4, RECK, TMEM238L, TGFA, ACADSB, TOX, FZD8, PHF20L1,
PSMD2, HTR1E, NFKB1, CNNM2, CFAP74, ITGB3, METTL8, LILRA6, KDM5B, UQCRC1, IGLV6-57, PREPL, COQ3, IMMT, CPS1, BCL2, BLTP2, POLQ, CRYGD, CCN2, NDUFAF5, BAIAP3, FGF6, HSPBAP1, KHDRBS1

Set: FLT3 knockdown 96h HA1E
